# CPC006 SW620 6H-mw-ras12-10.0

Organism: Homo sapiens
Source: Enrichr library LINCS L1000 Chem Pert
Set type: genes differentially expressed after treatment with a drug or compound
Resource: https://clue.io/

Up-regulated or higher (108):
AASS, ACO2, ADCYAP1, ADH5, ADRA1A, AGO2, AKAP13, AKAP8L, AKAP9, ALG12, ANGPT2, AP1M2, AP2S1, ARID5B, ASB4, ASRGL1, ATXN2L, BCL7C, C11orf71, C1QA, CALU, CAPZA2, CARMIL1, CCHCR1, CCL25,
CCND2, CD44, CDHR1, CENPC, CEP76, CFH, CLCNKB, CLDN7, CLN8, CNMD, CNOT7, CPD, CYTH1, DDX18, DDX28, DICER1, DOCK6, DPM2, DTL, DTNA, DVL1, DYRK2, EHD1, EI24, EMC7,
FAM149B1, FNBP1, FOXC2, GABRB3, GGCX, GOLGA2, GTF2H2B, GYS1, HAVCR1, HEBP1, HLF, HLTF, HNF4G, HNRNPM, HOMER2, HSP90B1, IL16, IL17RC, IL21R, ITGB1BP1, JPT2, KBTBD2, KDM4A, KIR2DL1, LAMB4,
LAP3, MELK, MPC2, NALF1, NOTCH1, NPHP4, NR0B1, NR0B2, NREP, NSUN6, OPRM1, OR10J1, PHGDH, PHKB, PKP3, PLCE1, PNP, PTK2B, PTMA, QKI, REG1CP, SH3BP5, SLC14A2, SLC5A6, SMC1A,
TAF1A, TJAP1, TMPRSS3, UBE2C, UBQLN2, UTP14A, ZNF223, ZNF586

Down-regulated or lower (60):
PPIG, P2RY2, CLSTN1, ESRP2, SPAG7, CNOT6, FH, KIF14, DICER1, PLEKHM1, DNAJB1, NOSIP, BMP3, DUSP1, CHN2, CHEK2, NRSN2, FAM120A, ALOX5AP, BCAT1, EED, CACNA2D1, H2BC8, COPB2, CDC25A,
FXR1, ZSCAN2, HRH4, HBS1L, DAB1, ADGRE5, CAPRIN1, HS3ST1, STAT5B, DTNB, PTK2, NTRK2, CUL4B, ABCG1, AP3S2, CCNA1, CSNK1G1, BABAM2, CCDC33, CLIC4, NOP14-AS1, SESN1, CAPNS1, APLNR, CACNA1I,
SBSPON, FRMPD4, HPCAL4, JMJD6, DEPDC5, BTBD7, ASB1, TAF6, NRF1, P2RY14
